# CRCGN014_HEPG2_3H:E15

Organism: Homo sapiens
Source: Harmonizome dataset Carcinogenome Chemical Perturbation Carcinogenicity Signatures
Set type: small molecule perturbation
Association: gene-small molecule perturbation associations by differential expression of gene following small molecule perturbation
Measurement: gene expression by L1000 assay

triprolidine.hcl monohydrate 38.0 um perturbation at 3 h in HEPG2 (Carcinogenome)

Increased expression (19):
VGLL4, RPS6KA1, BZW2, MSRA, KIF14, CBR3, LAGE3, CXCL2, INPP4B, EPHB2, CSK, PRKCH, MKNK1, GPER1, CYCS, TBP, DYRK3, ANKMY2, NSDHL

Decreased expression (21):
- IARS2 (isoleucyl-tRNA synthetase 2, mitochondrial)
- PKIG (cAMP-dependent protein kinase inhibitor gamma)
- PEG10 (paternally expressed 10)
- PCNA (proliferating cell nuclear antigen)
- THAP11 (THAP domain containing 11)
- SLC7A5 (solute carrier family 7 member 5)
- RFC2 (replication factor C subunit 2)
- DNM1L (dynamin 1L)
- HMOX1 (heme oxygenase 1)
- PLK1 (polo like kinase 1)
- CD320 (CD320 molecule)
- GOLT1B (golgi transport 1B)
- TLR4 (toll like receptor 4)
- TXNDC9 (thioredoxin domain containing 9)
- DDX51 (DEAD-box helicase 51)
- PLN (phospholamban)
- GNAS (GNAS complex locus)
- OXA1L (OXA1L mitochondrial inner membrane insertase)
- TRAIP (TRAF interacting protein)
- POPDC2 (popeye domain cAMP effector 2)
- AZGP1 (alpha-2-glycoprotein 1, zinc-binding)
